Compound: terazosin
Species: Homo sapiens
Database: DSigDB
Evidence: expression signature from Connectivity Map microarrays

Up in HL60 cells (3):
PLSCR1, FPR1, FTH1
